Gene set: Gedunin
Species: Homo sapiens
Database: Enrichr library LINCS L1000 Chem Pert Consensus Sigs
Set type: genes differentially expressed after treatment with a drug or compound
Resource: https://maayanlab.cloud/sigcom-lincs/#/Download

Up-regulated or higher (248):
ABCC1 ABCC3 ABHD2 ABHD6 ACAA1 ADM ADORA2B ADRM1 AK4 AKAP12 AKR1B10 AKR1C1 AKR1C2 AKR1C3 ALDH1A1 ALDH1A3 ALDH2 ALDH3A1 ALDH3A2 ALDH4A1 ANXA1 ANXA10 AOX1 AQP9 ASPH
ATP6V0E2 ATP9A BCR BGN BHMT BHMT2 BOP1 C5AR1 CALML5 CAPN2 CBR3 CBX6 CCND1 CCNO CD52 CEACAM6 CES1 CHI3L1 CHST11 CHST15 CIAO3 CIAPIN1 CIB1 CLDN10 COL5A2
COL6A1 COL6A2 COMP COTL1 CRISPLD2 CTSB CXCL1 CXCL8 CYB561 CYP1B1 DACT1 DIP2C DUOX2 ECM1 EFHD2 ENC1 ENO1 EPHB2 EPHX1 EPN2 FABP7 FERMT1 FGFBP1 FGFR3 FN1
FOSL1 FOXF2 FOXJ3 FPGS FTH1 FXYD5 FXYD6 G0S2 G6PD GAL GAREM1 GCLM GNAS GPI GPR137B GPRC5A GPX2 GREM1 GRK5 HBEGF HIP1R HMGA1 HMOX1 HPD HSD11B1
HSP90AA1 HSPA1A HSPA6 HSPD1 HSPE1 HSPH1 IER3 IFRD2 IGF2BP3 INAVA INHBA IPO13 ISLR ITGAV KCNJ15 KCNJ16 KMO KRT7 KYNU L1TD1 LAD1 LAMB3 LAMC2 LCN2 LOXL2
LRP4 LRRC59 LTF LYZ MAGEA12 MAGEA3 MAN1C1 MGAT4B MICALL1 MME MMP12 MOXD1 MT1F MT1X MUC5AC MUC5B MXRA7 NACC2 NKX2-2 NKX3-1 NQO1 NR0B1 NR2F1 NSMF NUDT11
NUP85 PALLD PCDH9 PFKL PFKP PGD PHLDA1 PI3 PIPOX PITX1 PKP1 PLA2G2A PLAUR PLOD2 PLPP3 PMM2 PNMA2 POU2AF1 PPDPF PRKCA PRR7 PRUNE2 PSCA PSD3 PTGIS
PTPRD RBP4 RBPMS REG1A REG3A RGS4 RIPOR1 RRAGD RRBP1 RRP12 S100A11 S100A12 S100A2 S100A7 S100A8 S100A9 S100P SATB2 SCG5 SCRG1 SDC1 SERPINA1 SERPINB2 SERPINB3 SERPINB4
SERPINB5 SERPINE2 SHB SIM2 SLC11A1 SLC47A1 SLC4A4 SLC7A7 SLCO1B3 SLCO4A1 SMAD3 SMAGP SMC1A SMG5 SMOX SOBP SORD SPHK1 SPOCK1 SPRR3 SQSTM1 SRM SRPX2 STEAP1 STEAP3
STX1A SYNM TALDO1 TBL1X TCN1 TGFBI TGM2 TKT TM9SF3 TNFAIP6 TPD52L2 TREM1 TSPO TXN TXNRD1 UBE2E3 UCHL1 UGDH UPK1B UPP1 VDAC1 ZNF423 ZYX

Down-regulated or lower (244):
CCNG2, IFI27, SOX17, PLXNC1, CNN3, CA4, DCLK1, FRMD4B, CPM, IFITM1, SLC17A5, NVL, GLO1, ADAT1, ATP8A1, TMSB15A, GAS6, PGRMC2, COPS5, FCER1A, FOLR1, SPARCL1, PDCD4, CST3, PTP4A1,
SH3YL1, LGALS3, SLC34A2, FLRT3, CCL8, HBB, EAPP, NXT2, TMEM106C, PEG10, MPHOSPH8, ST6GALNAC5, LAMP2, CPE, CLIC2, SCGB2A1, TSPAN31, SI, CLDND1, PRSS8, OGT, SEZ6L2, SCUBE2, NTRK2, EFHD1,
ADAMTS5, ANXA7, MAN2A1, NUSAP1, TBC1D9, ZG16, THAP12, NPY1R, SLC26A2, TSC22D3, RSAD2, COG5, TFAP2A, DAAM1, CDKN1C, RTN2, TMEM59, CAMK2N1, SCGB2A2, NUCB2, CAVIN2, RABAC1, CLTB, JCHAIN, HSDL2,
SYBU, PAK1, GATA3, SLC38A2, DPM3, GREB1, MOSPD1, CEACAM1, MXRA5, MFAP5, SFRP1, TSPAN7, SCGB1D2, ARHGAP29, GALC, TENT5A, STX3, NEDD9, ADIRF, DMAC2L, ZNF652, DDX60, CPB1, MX2, PELI1,
CALCRL, TIPARP, FILIP1L, LRRC17, SLC26A3, GJA1, CDH1, TMPRSS3, CLIC5, FXYD3, GASK1B, IFI6, CTNND1, F13A1, SELENOP, EIF1AY, MINPP1, GMPR, CHMP4A, DEPP1, TCTA, ACSL5, SGCE, CLDN8, STMN2,
SELENOW, TCIM, IFI44L, MRPS30, XK, CPA3, RET, FGF9, ECI2, DPP8, MAGED2, CXADR, CHMP5, TGFBR2, TAC1, CYB5A, ISG15, LRRC1, OLFML2A, KLK7, ELP5, MX1, RAD51C, ARHGAP44, CYP4B1,
ARHGEF3, KLK5, MATN2, TFF3, FAM117A, SPTSSA, ESR1, CD36, GSDMB, ACLY, CHGB, IFIH1, NEFH, SOS2, MOAP1, HPGD, TRIM22, IFIT1, HERC5, CANT1, PDGFD, BEX3, HOXD1, MGAT4A, ZNF91,
TSPAN13, LEF1, PDGFC, SLC39A6, ITGA4, CHN2, LAMP3, DPP4, NAT1, RNF144A, KCTD12, ZDHHC11, TXNIP, RIPOR2, TNFSF10, AQP1, SYT1, TGFBR3, GRIA2, S100A14, SERPINI1, TARP, CYBRD1, AGTR1, UVRAG,
WT1, TM7SF2, LY75, LGALS1, CXCL14, UBL3, ENPP2, MYL6B, P2RY14, RAB11FIP1, PIK3CA, CDKN2C, ADGRF5, BEX4, DHCR24, NUPR1, TNNT1, LAMP5, ABCA3, RAB38, REEP1, FIS1, DNAJC12, PPP3CA, CRABP2,
GABARAPL2, MYLIP, PLEKHF2, LUM, PYCARD, DEPTOR, DEGS1, RNASE1, HBP1, CDK4, AAMDC, RUNX3, ADIPOQ, PDGFRL, PPA2, RPS6KA5, MEP1A, ALG8, PTGER4
